Organism: Homo sapiens
Source: Enrichr library LINCS L1000 Chem Pert
Set type: genes differentially expressed after treatment with a drug or compound
Resource: https://clue.io/

Up-regulated or higher (36):
CIZ1, NAXD, PTK2B, NOTCH1, CPS1, COQ8A, C5, BATF, CLPX, CRB1, CHRDL1, NTRK2, DSG2, CA12, F11R, ETS2, MELK, TRIM13, GNB5, AMZ2, LOXL1, NOP14-AS1, CPOX, CBFA2T2, C6orf47,
CCHCR1, PRKAR1A, CR2, GCAT, SPP1, CACYBP, DLGAP4, NRG1, ARHGAP28, EP400, CLTA

Down-regulated or lower (32):
ALDH9A1, ALDOA, ANKRA2, APBB2, ATXN2L, AURKA, CASP1, CBR3, CDK13, CDX1, CLEC1B, CTNNAL1, DPF2, EPHX2, FAM149B1, FAM234B, GAR1, HSPA13, IMPG1, KCND3, KCNK7, KIF18B, LEPR, MPZL1, NOLC1,
NR4A2, OGFRL1, PRAF2, PRPF18, SH3BP5, TLE1, WASHC3

Gene list: CPC002 HCC515 6H-wiskostatin-10.0
